SA-243193
Homo sapiens, Enrichr library LINCS L1000 Chem Pert Consensus Sigs

Set type: genes differentially expressed after treatment with a drug or compound
Resource: https://maayanlab.cloud/sigcom-lincs/#/Download

Up-regulated or higher (245):
A2M, ACAT1, ACSL1, ADAM9, ADGRF5, AHR, AKAP1, AKT3, ALDH1A2, ANPEP, APOC1, APOO, ARHGAP29, ARMCX1, ARMCX2, ARMCX3, ARMCX5, ARPP19, ASRGL1, ATP8A1, BARD1, BASP1, BPIFA1, C4BPA, C5,
CAP2, CCNB2, CD200, CD40, CD83, CD93, CES1, CHMP4A, CHST15, CHST2, CKB, CLDN3, CLIC4, COBL, COBLL1, COL4A3, CORO1C, COX7A1, CPM, CSNK1E, CTBS, CTNND1, CTSH, CTSL, CUEDC1,
CYB5R2, CYP27A1, DCSTAMP, DEGS1, DEPP1, DLD, DLK1, DMXL2, DNAJC15, DNMT1, DOK5, DPYD, DUSP2, DYRK3, ECI1, EFNA1, EGF, EIF3A, EMX2, ENPP1, ENPP2, ENTPD1, EPS8, ESR1, EXPH5,
FAM114A1, FARP1, FBP1, FGA, FGG, FLT1, FN1, FNBP1, FOLR1, FZD1, FZD10, GMPR, GNAS, GPR137B, GREB1, GREM1, GSDME, GSTO1, GTPBP8, GUCY1A1, GULP1, HAMP, HEY1, HLA-DMB, HMG20B,
HMGA1, HMGB3, HNMT, HOXB2, HPN, HSD17B6, ICAM2, IDH2, IFIT1, IGSF1, INHBA, ISYNA1, KCNJ2, KCNN4, KIF1A, KIF5B, L1CAM, LAMP2, LDLRAD4, LDOC1, LIMCH1, LMO2, LPAR1, LTF, LXN,
LY6E, MAF, MAFF, MAGEA12, MAGEA3, MAGEA6, MAGEH1, MAN2B1, MBP, MEIS2, MITF, MSMB, MTCH2, MUC16, MYH10, MYL6B, NAV2, NBEA, NCAPD3, NES, NFKB2, NME4, NME5, NNMT, NR3C1,
NRGN, PACSIN3, PCP4, PDE8B, PDP1, PEG3, PFKP, PHACTR2, PHYH, PLCB1, PLCL1, PLIN2, PLPP3, PNMA8A, POLE2, PPP1R26, PPP1R9A, PROM1, PSMG1, PTPRN2, PTTG1, RAI2, RASSF4, REEP1, RELN,
RGS1, RGS10, RGS4, RGS5, RIN2, RPS4Y1, RRBP1, RTN1, RTN2, RUFY3, SAMSN1, SAT1, SCD5, SCG5, SCGB1D2, SCGB2A1, SEC24D, SERPINA1, SFTPA2, SFTPB, SGK1, SH3BP4, SLC12A8, SLC25A6, SLC35A2,
SLC43A3, SLC47A1, SLPI, SMAD1, SMARCA1, SMYD3, SOCS2, SORBS2, SPOCK1, SRGN, SYT17, TACSTD2, TALDO1, TBC1D8, TBL1X, TBXA2R, TEX2, TFEB, TFEC, TGM2, THBS2, THSD7A, TIMM8B, TIMP1, TIMP3,
TKT, TLR4, TMEM158, TMEM165, TMSB15A, TMX4, TOP2A, TSHR, USP13, VIM, VPS37C, WASL, WSB1, ZC2HC1A, ZNF217, ZNF264, ZNF274, ZNF586, ZNF83, ZSCAN18

Down-regulated or lower (243):
CASP2, SERPINB2, TP63, PCSK6, SERPINB4, CXCL6, TMEM100, MMP3, C1R, TBX3, TBL1XR1, TPSAB1, COXFA4L2, FKBP9, TENT5A, ITK, GPX2, CPA3, SPTBN1, KRT6A, PTPRZ1, CEACAM7, KLHL7, CCL5, S100A2,
CCDC69, AOX1, CLEC2B, ALDH3A1, IL32, G0S2, NKG7, COL15A1, PTGES, MINK1, CXCL1, HMOX1, REG3A, KRT6B, NLGN4X, SERPINB7, SERPINB3, KRT14, CHRDL1, CDH17, NDRG2, SPRR2B, PRF1, NDRG1, ADH1B,
SPRR1A, ALDH5A1, LMO4, ELN, KRT20, ACTB, SERPINB5, PI3, TUBB2A, PIK3CA, GZMB, SPRR1B, APOD, CLCA2, BCL11B, F3, SCEL, KRCC1, PERP, SELENOP, IGFBP2, CHN1, AVIL, PSPH, RBP1,
CES2, TSPAN6, CPB1, IRX5, AKR1C2, CD163, MCL1, CYP26B1, COCH, MOCOS, JAK1, COL14A1, MMP10, PLAU, NKX2-2, FABP5, RBMS1, GPATCH8, IFITM1, POU4F1, B4GALT4, KRT13, BIK, HOXC6, KRT5,
LCK, ADCY7, TXNIP, LYZ, CST7, CHAC1, ANXA9, PLBD1, GLS, CNN3, PRSS3, TMEM45A, TUFT1, BAALC, REEP5, AGR2, AKR1C3, PSAT1, CTSW, ITGAE, TSPAN13, ATP10B, MFAP4, CRISPLD2, PKP2,
SERPINB1, BTG1, RUNX3, CD8A, PTPN13, GLTP, LGALS4, EIF5, HIKESHI, ELOVL4, MT1X, REG1A, CHPT1, GALNT10, E2F2, GZMA, ACKR1, PARP2, SPARCL1, ACTN4, DHRS2, MKNK1, CALB1, P2RX5, TNXB,
FABP7, CRYBG1, FGFBP1, NDC1, RARRES1, IVL, TPSB2, NOTCH3, CASP8, COMP, SEMA3C, FDXR, CXCL8, NR0B1, S100P, LIMA1, CRCT1, UPK1B, GZMH, TIMP4, FCGR3B, TOB1, LHFPL6, ENAH, PCSK5,
ANK2, POF1B, XPO7, AKR1C1, CRISP3, IFI27, DSG3, TRAM1, TMPRSS11E, IGFBP4, CTTN, GNLY, TGM1, CSTA, S100A10, BMP2, NFATC3, NCK1, ASNS, CLDN1, C1S, GPR87, GATA6, HPGD, GRB7,
CFD, CLCA4, SPINK1, AKR1B10, FKBP11, TSPAN8, HACD3, EPHX3, RNF167, CXCL5, LSM5, AGTR1, PTK6, SYBU, RADX, UPP1, FABP4, TRIM16, S100A7, CST3, SRC, PGGHG, FNTB, RFC2, TAGLN,
CDC42SE1, FLG, HSPA2, MYO1B, LTB, ABCC3, CHEK1, TUBB2B, PKP1, TCN1, NIP7, CAV1, PLSCR3, KRT16, CEACAM6, POPDC3, SLC2A1, LY6D
